Lumateperone (tosylate)_BT-474
Homo sapiens, Harmonizome dataset Tahoe Therapeutics Tahoe 100M Perturbation Atlas

Lumateperone (tosylate) perturbation in BT-474 cell line (Tahoe Therapeutics)

Set type: drug perturbation
Association: gene-drug perturbation associations by differential expression of gene following drug perturbation
Measurement: gene expression by RNA-seq

Increased expression (100):
- NCOA3 (nuclear receptor coactivator 3)
- VMP1 (vacuole membrane protein 1)
- INTS6 (integrator complex subunit 6)
- LUC7L3 (LUC7 like 3 pre-mRNA splicing factor)
- ZSWIM6 (zinc finger SWIM-type containing 6)
- GRB10 (growth factor receptor bound protein 10)
- FNDC3A (fibronectin type III domain containing 3A)
- MCL1 (MCL1 apoptosis regulator, BCL2 family member)
- KMT2E (lysine methyltransferase 2E (inactive))
- FBXL20 (F-box and leucine rich repeat protein 20)
- CATSPERB (catsper channel auxiliary subunit beta)
- FXR1 (FMR1 autosomal homolog 1)
- FTH1 (ferritin heavy chain 1)
- PLSCR2 (phospholipid scramblase 2)
- ARID4B (AT-rich interaction domain 4B)
- RPS6KB1 (ribosomal protein S6 kinase B1)
- ABTB2 (ankyrin repeat and BTB domain containing 2)
- PAWR (pro-apoptotic WT1 regulator)
- RABGEF1 (RAB guanine nucleotide exchange factor 1)
- ARIH1 (ariadne RBR E3 ubiquitin protein ligase 1)
- NFAT5 (nuclear factor of activated T cells 5)
- UBR5 (ubiquitin protein ligase E3 component n-recognin 5)
- FNDC3B (fibronectin type III domain containing 3B)
- FNBP1L (formin binding protein 1 like)
- MED13 (mediator complex subunit 13)
- FAM168A (family with sequence similarity 168 member A)
- STXBP4 (syntaxin binding protein 4)
- PPP6R3 (protein phosphatase 6 regulatory subunit 3)
- USP9X (ubiquitin specific peptidase 9 X-linked)
- HIVEP2 (HIVEP zinc finger 2)
- HNRNPC (heterogeneous nuclear ribonucleoprotein C)
- NEDD4L (NEDD4 like E3 ubiquitin protein ligase)
- FHIP1A (FHF complex subunit HOOK interacting protein 1A)
- DTNA (dystrobrevin alpha)
- DSCAM (DS cell adhesion molecule)
- CEMIP (cell migration inducing hyaluronidase 1)
- DNAJB6 (DnaJ heat shock protein family (Hsp40) member B6)
- ADARB1 (adenosine deaminase RNA specific B1)
- VIPR2 (vasoactive intestinal peptide receptor 2)
- RCOR1 (REST corepressor 1)
- NEK7 (NIMA related kinase 7)
- TRIP12 (thyroid hormone receptor interactor 12)
- MACF1 (microtubule actin crosslinking factor 1)
- KRT86 (keratin 86)
- KAT6A (lysine acetyltransferase 6A)
- ANKRD11 (ankyrin repeat domain 11)
- HOMER1 (homer scaffold protein 1)
- EZH2 (enhancer of zeste 2 polycomb repressive complex 2 subunit)
- UNC13B (unc-13 homolog B)
- CUL3 (cullin 3)
- EPS8 (EGFR pathway substrate 8, signaling adaptor)
- ACSS2 (acyl-CoA synthetase short chain family member 2)
- SQSTM1 (sequestosome 1)
- CTNNA1 (catenin alpha 1)
- DIP2B (DIP2 acetate--CoA ligase B (putative))
- GATAD2B (GATA zinc finger domain containing 2B)
- RPS12 (ribosomal protein S12)
- ADIPOR2 (adiponectin receptor 2)
- VCP (valosin containing protein)
- SERPINA3 (serpin family A member 3)
- BIRC6 (baculoviral IAP repeat containing 6)
- ENAH (ENAH actin regulator)
- YPEL2 (yippee like 2)
- HNRNPH1 (heterogeneous nuclear ribonucleoprotein H1)
- KPNA4 (karyopherin subunit alpha 4)
- ZFAND3 (zinc finger AN1-type containing 3)
- PTPRJ (protein tyrosine phosphatase receptor type J)
- ACTN4 (actinin alpha 4)
- UBAP1 (ubiquitin associated protein 1)
- RPS3 (ribosomal protein S3)
- DENND5A (DENN domain containing 5A)
- AHCTF1 (AT-hook containing transcription factor 1)
- FOXJ3 (forkhead box J3)
- PUM1 (pumilio RNA binding family member 1)
- PTPRK (protein tyrosine phosphatase receptor type K)
- HSP90AA1 (heat shock protein 90 alpha family class A member 1)
- HNRNPA2B1 (heterogeneous nuclear ribonucleoprotein A2/B1)
- SRPK2 (SRSF protein kinase 2)
- EXT1 (exostosin glycosyltransferase 1)
- RERE (arginine-glutamic acid dipeptide repeats)
- TRA2B (transformer 2 beta homolog)
- IFI6 (interferon alpha inducible protein 6)
- FOXO3 (forkhead box O3)
- CBFA2T2 (CBFA2/RUNX1 partner transcriptional co-repressor 2)
- HERC4 (HECT and RLD domain containing E3 ubiquitin protein ligase 4)
- HSPA8 (heat shock protein family A (Hsp70) member 8)
- EFNA5 (ephrin A5)
- FBXO11 (F-box protein 11)
- SLMAP (sarcolemma associated protein)
- ZNF638 (zinc finger protein 638)
- ATP2B1 (ATPase plasma membrane Ca2+ transporting 1)
- KMT2C (lysine methyltransferase 2C)
- MYO1D (myosin ID)
- STRN3 (striatin 3)
- KDM6A (lysine demethylase 6A)
- STAT1 (signal transducer and activator of transcription 1)
- PUM2 (pumilio RNA binding family member 2)
- BNIP3L (BCL2 interacting protein 3 like)
- ZNF207 (zinc finger protein 207)
- MRTFA (myocardin related transcription factor A)

Decreased expression (100):
ZMYND8 RPL19 LASP1 CCND1 IGFBP5 TMSB4X ACTG1 SLC38A1 GAPDH MLLT6 PTMA HSP90B1 DSPP MYL12B NUCKS1 YWHAB ABCC3 PABPC1 RARRES1 PSMD3 MYL12A DSTN INPP4B OSMR LMAN1
AHNAK ASPH PATJ CALM1 TPT1 TMSB10 S100A6 PFDN4 P4HA1 ERO1A RPL35A ZFP36L1 LRRFIP1 GOLGA4 MDM2 SCD ANKRD36C CTNND1 CALM2 H1-0 TMEM123 RRBP1 TMEM165 CCNI KRT7
RAD21 CEACAM6 TPM4 LMNA DYNLRB1 RPL34 P4HB ARFGEF2 PRR11 BCAS1 HLA-B TMEM45B TMC5 GATA3 ITGA2 DSG2 ROCK1 CDH15 CUX1 RPS6KA3 TOM1L1 TAX1BP1 RAB22A LOC102724023 MDK
DDX5 TRPS1 KRT19 KPNB1 NFKBIZ NAALADL2 CBX3 DEK DUSP4 TBL1X S100A9 TMEM263 CALU CHCHD2 ARHGAP29 ITFG1 ZNF652 CANX SHANK2 ARL6IP1 HMGCS1 RPL23 EGFR IBTK ESRP1
